# fluocinonide-4314

Organism: Homo sapiens
Source: Harmonizome dataset CMAP Signatures of Differentially Expressed Genes for Small Molecules
Set type: small molecule perturbation
Association: gene-small molecule associations by differential expression of gene following small molecule perturbation
Measurement: gene expression by microarray

Increased expression (98):
INO80B, FKBP5, DKFZP434C153, LAX1, DPYSL4, SLC30A3, ITGB4, NEURL1, UNC93B1, BCL2L1, KRT6A, NT5M, COPZ2, MT1H, FGR, GPR27, SRSF7, RARG, AKR1C1, SLC1A7, OR7E156P, PRDX2, SCNN1A, SRRT, RUNX1,
POLM, FBXO31, ARAP1, FGFR4, NAA80, ADAMTSL4, NAV2, FLT1, SNAI2, EPAS1, AFDN, ADGRG1, DUSP1, DDX51, H2AX, PACC1, MT1HL1, GLYR1, HSF1, TRIM25, NHERF2, JADE2, SRC, HTR1F, TGM2,
LAD1, NNMT, CD34, DHX34, MNMIP1, GATA2, LRRC75B, GZMK, ITPK1, ALOXE3, MED25, ZNF37BP, GPR137, MOBP, POU2F2, PER1, RGS5, AKT2, HRK, XIST, IL6R, KLHL4, TRIM3, ARSD, MPL,
MARK2, MINK1, ENOX1, PLAT, ASAP1-IT1, CYTH3, PFKFB4, IFFO1, ZZEF1, PODNL1, GJA4, HS6ST1, JUND, NDUFA2, PLIN2, AIRE, LY6G6C, SV2B, RORC, CPSF1, ADAM15, EFNB2, MCL1

Decreased expression (98):
ZNF426 NDP CCDC71 CATSPERZ SLC9A8 VEZT INPP5B CYP7B1 HOXC11 MAN2C1 ERO1B MMRN2 DPF3 CDKL3 CLSPN DRC4 OR12D2 GAREM1 GINS4 TMEM62 PDE12 DUSP8 FLCN ATAD2B IL17RB
PRSS53 ZNF480 PLEKHF1 SLC46A3 TXK CDKN2AIP GSTM5 PRAMEF11 SCIN IL1B ZNF264 DCUN1D2 IDI2-AS1 ZNF652 NOCT HOXA4 GSTCD C1orf54 GABRA2 CLEC2B TEP1 BTF3P12 NTSR1 LMO7 PARP6
FAAP24 LMTK1 SUZ12P1 NECAP2 WDR25 TAGLN3 CORT ZNF415 CRMP1 RESF1 BEND5 SLC6A20 LZTR1 GLB1L DOK5 SCGB2A2 CLUHP3 TRAPPC14 ADAMTS1 RNF125 LPAR6 DAPP1 SLC38A10 TMCC2 GREB1L
SERGEF ATP8B1 VGLL3 TMA16 PIN1P1 PAK3 FMOD PRPH BEX1 PGPEP1 CTC1 DNAJA4 PC ATAD5 OSMR LRRC37A3 HAUS6 UBTD1 CLDN1 NPY1R CLBA1 P2RY6 TNFSF15
